Organism: Homo sapiens
Source: Enrichr library LINCS L1000 Chem Pert
Set type: genes differentially expressed after treatment with a drug or compound
Resource: https://clue.io/

Up-regulated or higher (47):
GAR1 PSMD10 IL6ST NCR1 PPCDC ENDOU CRYGA CYP2R1 RAD50 POLR2I ARPC2 REEP4 PPP1R14B PUS7L ADAM28 PLIN3 HYAL4 CSK INTS9 ITCH KHDRBS3 H2BC8 NPEPL1 KAZN ATN1
UBR7 LPAL2 CHAC1 LOC100508797 ATP1B1 ZZEF1 ZZZ3 SPIDR PGAM1 WASHC4 CAPG POLR1HASP BTBD7 KAT7 ZNF839 LHCGR HUNK BMP7 PRY DBR1 ATP2C1 TBC1D1

Down-regulated or lower (22):
- CDADC1 (cytidine and dCMP deaminase domain containing 1)
- ADRB3 (adrenoceptor beta 3)
- LOC644450
- DLEC1 (DLEC1 cilia and flagella associated protein)
- ATF7IP (activating transcription factor 7 interacting protein)
- TOR1A (torsin family 1 member A)
- COL18A1 (collagen type XVIII alpha 1 chain)
- DPY19L2P2 (DPY19L2 pseudogene 2)
- GFAP (glial fibrillary acidic protein)
- FAM120A (family with sequence similarity 120 member A)
- ACO2 (aconitase 2)
- ARHGAP15 (Rho GTPase activating protein 15)
- ATXN7L1 (ataxin 7 like 1)
- CEP135 (centrosomal protein 135)
- YJU2 (YJU2 splicing factor homolog)
- HCG4B (HLA complex group 4B)
- BIRC3 (baculoviral IAP repeat containing 3)
- ARID1A (AT-rich interaction domain 1A)
- ARRB2 (arrestin beta 2)
- CD86 (CD86 molecule)
- KNOP1 (lysine rich nucleolar protein 1)
- DOCK6 (dedicator of cytokinesis 6)

Set: CPC019 A375 6H-BRD-K89005359-10.0
